YM-155
Homo sapiens, Enrichr library LINCS L1000 Chem Pert Consensus Sigs

Set type: genes differentially expressed after treatment with a drug or compound
Resource: https://maayanlab.cloud/sigcom-lincs/#/Download

Up-regulated or higher (248):
ACKR3, ADIRF, ADM, ADORA2B, ADRB2, AHNAK2, AK4, AKAP12, AKR1B10, ALDH1A3, AMOTL2, ANO1, ANXA3, AOC1, AREG, ARHGAP32, ARPP19, ATF3, ATF4, AVPI1, BBOX1, BCL2A1, BHLHE40, BMP2, BNIP3,
BTG1, CAPG, CD55, CDK1, CDK7, CDKN1A, CEBPG, CHIC2, CLNS1A, CRYAB, CSNK1E, CXCL12, CXCL14, CXCL8, DDIT3, DDIT4, DDX10, DDX21, DHRS3, DLC1, DNAJB9, DOK5, DUSP5, DUSP8, EFNB2,
EGFR, EGR1, EGR3, ELF3, EMP1, ENC1, ENO2, EPHA2, EREG, ESRP1, ETS2, F3, FAM107A, FAM162A, FHL2, FLNB, FOLR1, FOS, FOSB, FOSL1, FOSL2, FOXG1, FST, FXYD6, GAB2,
GABPB1, GADD45A, GALE, GAREM1, GATA6, GCLC, GDF15, GEM, GMDS, GNA13, GPNMB, GPRC5A, GPX2, HBEGF, HDAC9, HES1, HILPDA, HK2, HMOX1, HPCAL1, ID1, ID4, IER3, IER5, IFRD1,
IGFBP6, IL1RN, INHBA, INPP1, IRF1, ISG20, ITGA6, JMJD6, JUNB, JUND, KCMF1, KDM3A, KHDRBS3, KLF10, KLF2, KLF4, KLF5, KLF6, KLF9, KLK10, KRT14, KRT19, KRT6B, LDB3, LIF,
LMO4, MAFF, MAFG, MCL1, MGLL, MLPH, MRPS2, MTHFD2, MUC5AC, MYC, NAMPT, NAV2, NDEL1, NDRG1, NEBL, NFIL3, NFKBIA, NOLC1, NQO1, NR4A1, NR4A2, NR4A3, NT5E, NTRK2, NUP58,
NXT1, ODC1, OLFML2A, OSER1, PDGFA, PDLIM4, PDLIM5, PDP1, PER1, PER2, PFKFB3, PFKP, PHLDA1, PHLDA2, PIM1, PITX1, PLAUR, PLEKHB1, PLIN2, PLK2, PLPP3, PLXNA2, POLR1D, PPIF, PPP1R15A,
PPRC1, PRSS8, PTN, PTP4A1, PTPRN2, PTX3, PUM3, RAB14, RAB20, RALA, RELB, RGCC, RGS4, RIPK2, RND3, S100A14, SAT1, SDC4, SELENOW, SERPINB1, SERPINB2, SERPINB5, SERTAD2, SFN, SIK1,
SINHCAF, SLC2A1, SLC2A3, SLC3A2, SLC7A1, SLCO4A1, SMAGP, SOX9, SPRR3, SPRY2, SPTLC2, SQSTM1, STC1, STC2, STK17A, STX1A, TACSTD2, TALDO1, TFF1, TFF3, TGFA, THBD, TICAM1, TIMP3, TIPARP,
TKT, TM4SF1, TNFAIP3, TNFRSF11B, TNIP1, TP53, TPM4, TRIB1, TRIM29, TUBB2A, TUFT1, TXNRD1, UBAP2, UBE2C, UPP1, VDAC2, VEGFA, WAC, YWHAH, ZBTB10, ZFP36, ZFP36L1, ZNF593

Down-regulated or lower (242):
ACACA, ACSL1, ADGRG2, ADO, ALCAM, ALDH5A1, ANGEL2, ANKMY2, APPBP2, ARHGEF40, ARID4B, ASF1A, ASPM, ATMIN, B4GAT1, BCL11B, BIRC2, BMI1, BRCA1, BRD8, BRINP3, C7, CAPN2, CBR4, CBX1,
CCNF, CCP110, CCR7, CD46, CDC25C, CDC7, CDK19, CDKN3, CEACAM6, CEMIP2, CENPE, CEP68, CETN2, CHGB, CKAP2, CLU, CNOT6, COL5A2, CP, CPD, CRYBG1, CRYZ, CSF1R, CTSA, CXCL13,
CXCL5, CYFIP2, CYTH4, DCP2, DHCR24, DICER1, DMXL1, DMXL2, DROSHA, DSE, DYNLT3, ECI2, ERI2, FADS1, FADS2, FAM13B, FAM8A1, FASTKD1, FBXO3, FBXO9, FDPS, FKBP14, FNBP1, FOXO4, FUBP1,
FZD2, GALNT2, GAS1, GNG10, GNS, GPATCH8, GRN, HEXIM1, HLTF, HMGCS1, HMGN3, HMGN5, HOXA10, HOXB7, HOXC6, HSPB1, HTATIP2, IFI44, IGF2R, IL10RA, ITGAV, JADE2, KCTD12, KIF14, KIF20A,
LBR, LEF1, LIPA, LPCAT1, LRP10, LYPD1, LZTFL1, MACF1, MAGEA3, MAGED1, MAN1A2, MARCKS, MAT2A, MBNL2, MDFIC, MED23, MEIS1, MFAP3, MGAT2, MPHOSPH9, NAA40, NAGPA, NAIP, NBR1, NEK9,
NELL2, NEMP1, NHLRC2, NID2, NOTCH2NLA, NPTN, NPTX2, NQO2, NSL1, NT5DC2, NTS, OPN3, P3H1, P4HTM, PAPOLA, PCMTD2, PDE10A, PDIA4, PEG10, PGRMC1, PHTF2, PIK3C2A, PIKFYVE, PITPNA, PKD2,
PLXNC1, PNISR, POLE2, POLG2, PPIP5K2, PPP2R3C, PRKAR2B, PRKCB, PRP4K, PTP4A2, PURA, QPRT, RAB13, RAB22A, RAD9A, RALGAPA1, RANBP6, RBM8A, RCN2, RDH11, RETREG3, RFX5, RO60, ROBO1, RPA1,
RUNX3, S100PBP, SACM1L, SAXO6, SCD, SCML1, SEC23A, SERPINH1, SGCE, SGPL1, SKP2, SLC25A20, SLC26A2, SLC2A6, SLC30A1, SLC33A1, SLC35E2B, SLC9A6, SLF2, SMC4, SNAP23, SNX1, SNX10, SORL1, SPR,
SQLE, SRGAP2, ST6GAL1, SYNRG, TARDBP, TASOR, TBC1D2B, TBC1D4, TCF4, TFPI, TIA1, TM9SF2, TMT1A, TMX1, TNFSF10, TOGARAM1, TP53BP1, TPP1, TRAK2, TRAPPC3, TRIM14, TRMT1L, TSPAN13, TUBA1A, TUT4,
TWIST1, TXLNA, UBE3B, UBE3C, UBR7, UNC119B, USO1, USP33, USP7, YTHDC2, ZC3HAV1, ZDHHC17, ZFC3H1, ZKSCAN1, ZMPSTE24, ZMYM4, ZNF302
